Organism: Homo sapiens
Source: Harmonizome dataset Tahoe Therapeutics Tahoe 100M Perturbation Atlas
Set type: drug perturbation
Association: gene-drug perturbation associations by differential expression of gene following drug perturbation
Measurement: gene expression by RNA-seq

Increased expression (100):
COL6A3 CANX NDRG1 EGFR P4HA1 MYOF TNS3 ZNF395 HSP90AB1 SMAD3 PABPC1 CALR HSP90B1 COL5A1 FAM13A HNRNPA2B1 OGA AHNAK NAV2 FLNB PLOD2 ZNF292 AVL9 BNIP3L GNPDA1
PRELID2 CCDC14 FNDC3B ERO1A ENO1 TPM3 ITGB3BP TNIP1 KLF7 KCNMA1 MGAT5 LOXL2 TXNIP MEF2A RNF220 DDIT4 HERC3 DGKD ETS1 ZNF841 SPTBN1 SFXN1 SHB SBF2 NEDD4
SQSTM1 FHIP1A FRMD6 STC2 ANXA2 CAMTA1 YEATS2 GYS1 NFE2L1 CD47 MT1X PPFIBP1 GPR173 MT2A KMT2A SLC2A3 CADM1 PRKCSH ANK2 TGFBI CHD1L PGK1 RPL5 ABCA1 LPP
EEF2 ESYT2 MYH9 USP24 ANO6 ARHGEF10 AKAP10 DPYSL2 XPO1 HNRNPA1 AP3S1 RPL37A CD99 ANXA1 MYO1B FBXO42 PPP1R15A HNRNPU PTPN14 SUCO SUPT5H RPL13A VEGFA UGCG TTC3

Decreased expression (100):
NALF1, IGFBP3, HSPA5, TMSB10, KYNU, ZC3HAV1, EGR1, EXT1, ASPH, SLC7A11, TIMP3, FN1, SEMA3A, VCL, PDLIM5, VIM, INHBA, RAB7A, ABL2, CD44, LMAN1, IGFBP5, HIPK2, PTGS2, ARIH1,
CD55, HLA-B, SCFD1, ANTXR2, GNB1, NAMPT, TNNC1, ZFAND3, ZSWIM6, PMAIP1, SERPINE1, ITGA2, RUNX2, MAP3K20, IGF2, RTN4, RPLP1, PALLD, KPNA4, CLMP, BZW2, CDK14, ACTN1, MCL1, RPL28,
VMP1, TPM4, NAV3, TAX1BP1, TFPI, HMGA1, KCNQ5, MAP4K4, HMGA2, IQCJ-SCHIP1, POTEF, NCOA7, MAF, CYP1B1, ACTN4, PTK2, SMC4, RPL27A, GPHN, PSMD14, ARHGAP24, GAPDH, ZEB2, GLIPR1, CREB5,
CALM1, SP100, SLC7A5, APBB2, ADAMTS6, HDLBP, VDAC1, OSBPL8, MDM2, PTPRK, ASPM, RABGEF1, ARPC2, RPL4, RPS24, JMJD1C, PDE4D, TUBB4B, STK17A, TM4SF1, NPC1, RFX8, PHLDA1, GLS2, WWTR1

Set: Trametinib (DMSO_H4
Trametinib (DMSO perturbation in H4 cell line (Tahoe Therapeutics)
